Organism: Homo sapiens
Source: Harmonizome dataset NIBR DRUG-seq U2OS MoA Box Gene Expression Profiles
Set type: drug perturbation
Association: gene-drug perturbation associations by differential expression of gene following drug perturbation
Measurement: gene expression by RNA-seq

Increased expression (1):
- LGALS1 (galectin 1)

Decreased expression (1):
- NEDD4L (NEDD4 like E3 ubiquitin protein ligase)

Gene set: AF-53-GC97_0.1uM
Dose=0.1uM (Novartis)
